Organism: Homo sapiens
Source: Harmonizome dataset Tahoe Therapeutics Tahoe 100M Perturbation Atlas
Set type: drug perturbation
Association: gene-drug perturbation associations by differential expression of gene following drug perturbation
Measurement: gene expression by RNA-seq

Increased expression (100):
CDH11 DST HSP90B1 COL8A1 KYNU SPTBN1 ASPH MYOF HSP90AB1 DYNC1H1 SAMD4A PDLIM5 PM20D1 MYH9 RPS2 GRAMD1B RPL3 EIF1 HSPA8 SMOC1 GDA CTIF EEF2 SH3KBP1 RAB3B
HERC4 FMNL2 HSPD1 INTS6 TRIO ZSWIM6 PSD3 CRIM1 HNRNPA2B1 RPS12 PDE10A SPOCK1 EEF1A1 PKM MSN HNRNPA1 SPTAN1 TPM3 RPL4 DOCK4 PABPC1 PPP1R15A SLC38A2 VCL CXCL8
SRGAP1 TGFBR1 HYOU1 DNAJC5 NFE2L1 SQSTM1 AHNAK NPM1 TXNRD1 LAMC1 SLC7A11 SRRM2 NAP1L1 COL4A5 EZR YWHAZ HUWE1 RPS3 RPS17 NFE2L2 EEF1G RGS2 SET PRRC2C BNIP3
RPS15A EPB41L3 MT2A EXT1 CSNK1A1 MAML3 FLRT2 APLP2 RPL23 AGTPBP1 PLEC ATXN1 MYO10 CREB3L2 CALR GLCCI1 PRKAA2 LOC112694756 ZC3H11A ALPK2 BRD2 RPL35 RPL37A BDNF NONO

Decreased expression (100):
FN1, GAPDH, VIM, CD55, PDE4D, TPT1, TMSB10, SEMA3A, NALF1, ADAMTS6, PTPN12, ZC3HAV1, S100A6, SMYD3, PLCB1, RPS24, RASSF8, RBMS3, NAMPT, HLA-B, WARS1, AGAP1, NUCKS1, PTMA, GNAS,
TM4SF1, SPAG9, SOX4, CNOT2, WSB1, TFPI2, RPLP1, LRRFIP1, STC1, PCBP3, TGFBI, OSMR, PDE3A, TENT5A, SLC7A2, BMERB1, RPL36A, BTG1, MTHFD1L, OASL, HLA-A, IFIH1, NCKAP5, SEMA3D, TFPI,
RPL35A, FTH1, ZMYND8, DHRSX, DDX60, ERC2, TNFAIP3, VDAC1, SCN3A, ITGA2, SCD, MAP3K20, KMT2C, PMAIP1, SLC16A6, CRLF2, ATP5F1B, RPS21, RTN4, S100A10, SLC25A37, IL6, KPNB1, TENM3, ANXA2,
CTSL, BABAM2, STEAP1B, SBF2, RPL38, TMEM165, ZFHX3, SERPINE2, RBPJ, PTGR1, IGFBP3, RPLP0, ADGRB3, RPLP2, PRKD3, NPEPPS, NBEAL1, RPS14, GRB10, IFIT3, CDH13, CTNND2, RBM3, CA12, PNRC1

Gene set: Anastrozole_NCI-H460
Anastrozole perturbation in NCI-H460 cell line (Tahoe Therapeutics)
